TGFBR2 KO MOUSE GSE46150 SAMPLE 309
Mus musculus, KEA3, kinase perturbations GEO library

Content: genes that change after a single kinase is perturbed (GEO study)

Genes (260):
Ecrg4, Pierce1, 2010204K13Rik, 2010300F17Rik, 2610005L07Rik, Zfp979, 3110035C09Rik, 3110070M22Rik, 6720475J19Rik, 8430436N08Rik, A030001D16Rik, Acp3, Adam12, Adamts6, Adamtsl3, Adat2, Adcy2, AI256396, AI506816, Akap12, Akr1c14, Alcam, Aldh1l2, Alx1, Amacr,
Anxa8, Arg1, Asb4, Asb5, Atp8b1, Bcat1, Bcl11b, Bex1, Bmp2, C1qtnf3, Calcb, Cap2, Capn6, Ca6, Ccl6, Ccn4, Ccne2, Cd200, Cd200r4, Cd34, Cd93, Cdc50b, Cdc6, Cdh2, Ces1g,
Cgref1, Chodl, Clec11a, Clec4n, Clmp, Cmbl, Col11a1, Col2a1, Col8a1, Col8a2, Coxfa4l2, Cpxm2, Crabp2, Creb3l1, Csgalnact1, Csrp2, Cth, Cthrc1, Cxcl3, Cyb5r2, D17H6S56E-5, Dach2, Dact1, Dcaf12l1, Dctd,
Ddias, Ddit4, Ddit4l, Dkk2, Dlx5, Dpysl3, Dusp14, E130114P18Rik, Efs, Enpep, Entpd3, Epyc, Eva1a, Eya4, F13a1, Fam110c, Fam149a, Fam171a1, Fam20a, Fap, Fbxo17, Fgf18, Fgf21, Fibin, Flrt2,
Flrt3, Foxc1, Frmd3, G0s2, G530011O06Rik, Gap43, Gask1b, Gdf10, Gja1, Glrb, Gm15867, Gng11, Gpc1, Gpha2, Gpnmb, Gprin3, Gpx7, Gsc, H2-L, H2az2, Hal, Has2, Hbegf, Hes1, Higd1a,
Hs6st2, Hsd17b1, Htra1, Ibsp, Igfbp3, Itgb8, Itgbl1, Kcnk1, Kcnt2, Kctd15, Khdrbs3, Klhdc8a, Klhl13, Lama2, Ldlrad3, Ldlrad4, LOC100505088, LOC106740, Lrrc15, Lrrc17, Lrrc75b, Macc1, Marco, Mboat2, Mcam,
Megf10, Mei4, Mest, Mex3b, Mfap4, Mgll, Mkx, Mlh1, Mme, Mmp12, Mmp13, Mmp2, Mmp8, Mns1, Moxd1, Mrc1, Mxra7, Nap1l5, Negr1, Ngf, Niban1, Nnmt, Nrep, Olfml3, Omd,
P3h1, P4ha3, Pcdhb3, Pcdhb7, Pcdhb9, Pcolce2, Pcsk5, Pde5a, Pdgfc, Pdzrn4, Peg12, Perp, Pf4, Pfn2, Pgf, Pi4k2b, Pik3r3, Plaat1, Plod2, Pm20d2, Porcn, Prg4, Prkg2, Prnd, Prss35,
Pth1r, Ptprz1, Qpct, Rab26os, Rab30, Rai2, Rbm46, Rbp4, Rbpms2, Reep1, Rflnb, Rnf128, Rprm, Rspo3, Rtl3, Sec16b, Sema3a, Sema3c, Sema3e, Serpinb1a, Sertad4, Shisa2, Six1, Slc26a7, Slc40a1,
Slc7a3, Slitrk6, Smoc2, Smtn, Snai1, Sorcs2, Sox11, Sox6, Sox9, Spin4, Srpx2, Srsf12, Stfa3, Stmn2, Tcfl5, Tfpi2, Timp3, Tll1, Tmem154, Tmem178, Tnfaip6, Tnfsf11, Tcra, Trib3, Tubb2b,
Tubb3, Ucma, Upp1, Wasf1, Wif1, Wnt2, Wnt5b, Xist, Xrcc5, Zfp566
